Gene list: Virus Infection Induces Rnas GSE115266 1
Species: Homo sapiens
Database: Enrichr library RNAseq Automatic GEO Signatures Human
Study: GSE115266
Set type: genes differentially expressed between conditions of a GEO RNA-seq study

Up-regulated or higher (250):
TP63, IRF2, DENND5A, RUBCN, HYOU1, IL21R, MNAT1, SAR1A, OAF, ZNFX1, RSAD2, SLC39A9, GCLC, EIF2AK3, KIF1C, CCDC117, BTN3A1, APOL6, HELB, PRRG4, INTS12, LPIN2, NFKBIA, BACH1, NFKBIE,
RAB11FIP1, PRDM5, PPP1R15A, PCGF5, IL10RA, RNF149, CXCL11, PIGV, RDH10, JAK2, NFE2L3, IFIT2, NECTIN2, NFKBIZ, FNDC3A, HARS1, KMT2C, PREX1, RAB8B, ZNF827, ZBTB32, CIITA, JAZF1, OAS2, SRPK2,
OASL, SPTLC2, DIP2B, KDM6A, RIPK2, AFF1, TMEM135, USP18, PALM2AKAP2, H2BC3, UBN2, ALCAM, BCL2L1, CGGBP1, DOCK10, ICAM1, EXT1, ANKRD30B, TMCC3, ANK2, IFNA2, SLC33A1, HERC5, ARID5B, ENC1,
NR4A3, RRAS2, ASPHD2, ZFP36, NCF2, CACNA1A, BTN2A2, IFIT5, CD40, MIA3, NEDD9, GFI1, SEC24D, SLC71A1, CITED2, CHEK2, IFI44L, TGFBR2, RNF19A, DNAJB9, MX2, PTBP3, TRIM26, NIPA1, IFIH1,
RIPOR2, NAV2, EPSTI1, DHTKD1, TNF, ZBTB10, DCHS1, PLA2G4C, DAB2IP, TNIP1, JUN, TRIM69, OTUD1, SIPA1L2, ANKEF1, IFFO2, IL15RA, B2M, KDM4A, B4GALT5, TNFAIP3, MAP3K8, LTA, ALG2, HERPUD1,
SCARB2, DHX58, CYLD, HSPA5, LRCH1, CCDC71L, B3GNT2, ANKRD28, ARMCX3, CDKN2C, IFNL2, SWT1, TAP1, CCL4L2, GBP4, ANKRD33B, ATF3, CD70, LACTB, ZNF704, CDC14A, NFKB2, TESK2, IFT56, ZNF654,
GPR18, RANBP3L, ERICH1, NR3C1, AL078584.1, CCL3L3, DNAJB4, RAB15, ACSL3, ISG20, SEL1L, RIGI, TRAF1, ZC3HAV1, CTD-3088G3.8, GCH1, IER2, IFNL1, TRIB2, ACO1, MAP4K4, IFNL3, GLCCI1, STAT5A, SLC2A13,
GNS, CCL5, DUSP16, CFLAR, GLUL, ISG15, BET1, TBC1D1, NAT1, HSP90B1, FAS, IFIT3, SPAG9, ZNF799, PTGS1, HERC6, JUNB, MXD1, NEMP1, HSPA13, PIM1, TDRD7, SLFN5, XBP1, HLA-A,
LITAF, AHCYL2, RP11-383F6.1, ABI1, SEMA3A, AP3B1, ZBP1, GVINP1, PLAAT4, ZBTB20, RPS6KC1, PCNX3, AFAP1, PELI1, CXCL10, ZFP36L2, TNFSF10, IFI44, C19orf12, ANKS1A, CCL3, OAS1, NMI, CCL4, KAT2B,
PMAIP1, CMPK2, NECAP2, PPM1K, CCDC112, FOS, TNFSF15, WARS1, DICER1, OFD1, N4BP1, APOL2, TLR7, SLAMF7, SH2B3, NEDD1, RTL6, NFKB1, ECE1, MAML2, XRN1, PTGER4, IFIT1, DDX60, PARP14

Down-regulated or lower (250):
ABCA1 ABCC4 ABLIM1 ACACA ADAM19 AEBP1 AFF3 AICDA AKAP1 AKAP13 AKNA ALDH5A1 ANKRD36BP2 APBB2 ARHGAP45 ARL11 ARPP21 ASB13 ATOSA BACH2 BCL6 BCL7A BCOR BCR BEND4
BEST3 BICD2 BLK BLNK BMP3 BMP7 BNIP3P41 BRI3BP BTG2 C3orf52 CAB39L CAMK2D CCDC69 CCDC88C CD180 CD22 CD79B CERK CHKA CHST2 CIPC CLEC2D CLECL1 CNR1 CORO1C
CR2 CSK CSMD1 CTB-133G6.1 CTD-2207O23.3 CTSZ CXXC5 DDI2 DDN DEPTOR DGKD DNMBP DTX1 DYRK2 E2F2 EFNA5 ENAH ERN1 ETS1 FAM107B FAM117B FAM167A FAM78A FCRL2 FCRL3
FGR FLI1 FOXN2 FOXO1 GADD45A GCSAM GGA2 GM2A GSE1 HDAC9 HK2 HMCES HPS4 HRK ID3 IFNLR1 IGHV1-69-2 IKZF1 IL16 INSIG1 INTS10 IRAG2 ITGA4 ITPR2 ITPRIPL1
JADE1 KANK2 KCNN3 KLF12 KLF13 KLHL14 KLHL21 LAMC1 LBR LDB1 LEF1 LRP8 LSS MAN1A1 MAP3K1 MARCHF1 MARS2 MAT2A MDM2 MEF2D MIDEAS MME MPEG1 MPZL1 MSI2
MYBL1 MYC N4BP3 NFIA NLRC3 NPIPB5 ODC1 P2RX5 PANK1 PBXIP1 PCDH9 PCDHGC3 PDE4B PEX5 PIK3C2B PIM2 PITPNM2 PLD6 PLEKHA2 PM20D2 POLH POLR1G POU2AF1 POU2F2 PPARGC1B
PPAT PPP1R16B PPP2R5C PRDM15 PRKACB PRKCE PTP4A2 PTPN7 QSOX2 RAB11FIP4 RALGDS RALGPS2 RAP1GAP2 RAPGEF2 RAPGEF5 RASAL1 RASGRP2 RASSF5 RASSF6 RCSD1 RGCC RHBDF2 RHOBTB2 RHOH RIMKLB
RITA1 RNF144B RNF44 ROR1 RPP25 RUBCNL RUNX1 S1PR1 S1PR2 SAPCD2 SASH3 SBNO1 SCARB1 SCD SEL1L3 SEMA7A SEPHS1 SETD7 SETDB2 SLC17A9 SLC25A37 SLC2A5 SLC35E3 SLC39A10 SLC41A1
SLC4A7 SLC5A3 SLC6A6 SLC9A7 SMAD3 SMG1P1 SMG1P3 SOX4 SP110 SPRING1 SSH2 ST6GAL1 STAMBPL1 STK17B STX7 SYPL1 TAGAP TBC1D14 TBL1XR1 TFAP4 TFDP2 TFRC TGFBRAP1 THEMIS2 TLR10
TMEM131L TMEM97 TNFRSF13C TNS3 TPCN1 TPD52 TRBC2 TRERF1 TRIB1 TRIM25 UBE2J1 UBL4A UBTF UCK2 URI1 USP13 USP31 USP53 WDFY4 XYLT1 ZNF385B ZNF395 ZNF516 ZNF608 ZNF831
